Organism: Mus musculus
Source: Enrichr library RNAseq Automatic GEO Signatures Mouse
Set type: genes differentially expressed between conditions of a GEO RNA-seq study

Up-regulated or higher (250):
Slc3a2 Gli3 Slc6a4 Mid1ip1 Nr2f1 Map3k11 Epb41l4b Dpp6 Ccdc60 Gal Zfp36l1 Exo1 Samhd1 Dlgap5 Pygb Cox4i2 Fgf15 Tep1 Wdr90 AW551984 Eif4ebp1 Hmgcs1 Gadd45a Isy1 Crb1
Pnma8a 1110002E22Rik Abca5 Msmo1 Gm6039 Nars1 Zfp114 Ralgps2 Tenm1 Hes5 Irx2 Cntn2 Lama1 Egfem1 Chek1 Fbxl14 Fgf9 Tm7sf2 Phgdh Yars1 Csrp2 Cspg5 Pcdh20 Pou4f2 Grm7
Neurog2 N4bp2 Herc6 Rhoq Idi1 Sqle Pycr1 Ccdc85c Grid2 Insc Atf7ip Prkd1 Cth Pip5k1b Ednrb Myb Rnf150 Fhl1 Rad54b Pyurf Pde1c Slc7a11 Slc7a1 Slc7a3 Pmfbp1 Epb41l2
Rassf4 Chac1 Timm50 Ebf2 Lrrc61 Gli1 Nlgn1 Rps6ka2 Lrrc42 Brip1 Hsd17b7 Pcyt1b Ttc29 Sox9 Mid1 Bcl2l13 Ccdc81 Dennd4a Gm42933 Chaf1a Ano5 Slc1a4 Wdr54 Zfp568 Dlx2
Lbr Rbpj Uhrf1 Ror1 Dtx4 Penk Khdrbs2 Frat2 Shmt2 Dlx1 Synm Efemp1 Cdh4 Afap1l1 Mcm3 Alpk1 Cdh9 Dek Dennd2b Pask Lama2 Msra Cars1 Itga6 Mthfd1l
Arhgap26 Nqo2 Adgrb3 Mms22l Sybu Fam81a S1pr1 Notch4 Ticrr Grb10 Pde3a Aldh1a3 Insig1 Map7 Crabp2 Plagl1 Fstl4 Heph Pam Asns Intu Gm2897 Foxn4 Atoh8 Fanci
Ctxn1 Inppl1 Gga2 Ldlr Nr2f6 Tulp3 Atoh7 Cdo1 Fignl1 Dtl Prokr1 Nr2e1 Tac1 Lman1 Slc8a3 Casp2 Cdc14a Gm15583 Mgarp Tekt1 Scarb1 Eomes Nr0b1 Irx1 Kdr
Epha5 Meis1 Heyl Irak2 Iars1 Zhx2 Slc7a5 Glul Trim66 Slc25a13 Lratd2 Cenpa Kdm1b Hif1a Epha6 Pcdhga2 Mars1 Ppp1r17 Bccip Mmgt2 Adamts1 Mthfd2 Sema4d Glb1l2 Skil
Ccnd1 Gm20431 Nsdhl Skp2 Rgs2 Tnfrsf25 Rsph1 Pard3b Dguok Cdt1 Zfp862-ps Jcad Gfi1 Msn Sclt1 Flrt2 Satb2 Tox Dennd1a Syt13 Atf5 Topbp1 Id1 Adcyap1 Lig1
Gja8 Tspan14 Snca Snx1 Clxn Plk3 Dennd4b Id3 Fat4 Synpr Fam167a Vsx2 Adgrg1 Vstm4 Gstz1 Col9a1 Wasf3 Irx6 Ptpru Aldh18a1 Cdca7l Alms1-ps2 Rbl1 Trhde

Down-regulated or lower (250):
Lrrtm1, Hey2, Gpc3, Mcam, Hoxc13, Robo1, Ocln, Sox5, Dsp, Commd3, Pdgfra, Fbln2, Prrx1, Nts, Pcdhac2, Hpca, Galnt15, Tagln2, Shtn1, Ntng1, Pax5, Igf2, Cdkn2a, Kcna6, Lamp5,
Foxf1, Kcna5, Mt1, Tacr3, Ano3, Zmat4, Abcc8, Twist1, Cyp26a1, Cds1, Mlc1, Mest, Slc6a11, A2m, Krt73, Cdkn1a, Slc1a1, Slc1a2, Six1, Pcp4l1, Aen, Meis2, Septin8, Maf, Isl2,
Grin2b, Lamb1, Dglucy, Zfp503, Tpm2, Adarb1, Ppp1r1b, Samd4, Nrp2, Tshz1, Galnt9, Skap2, Sox14, She, Hey1, Hoxc4, Crtac1, Fam217b, Nrip3, Serpine2, Arhgap29, Hoxb6, Gsto1, Chrna6, Pax8,
Barx1, Anxa2, Pou4f3, Ablim3, Sh3bgrl2, Hoxb3, Sox1, Lhpp, Hoxc6, Cgas, Cldn3, Bcl11b, Gadd45g, Tbx15, Tmem117, Nwd1, Sall3, Adap1, F11r, Sgk3, Esrrg, Rftn2, Ppp1r13b, Spon1, Gata2,
Pou3f3, Bok, Zic1, Pbx3, Abhd3, Fgfbp3, Slc17a7, Iqsec3, Tfap2d, Eda2r, Flnc, Map3k20, Zc3hav1, Hoxb8, Pou6f1, St18, Trank1, Wscd1, Cd1d1, Nfib, Tnc, Mecom, Plpp3, Igfbp3, Hoxb9,
Lipg, Col26a1, Optc, Tcfl5, Fgf4, Gas6, Sox6, Adamts18, Bmi1, Hoxc9, Tgfb2, Hoxb4, Syt6, Crx, Nfia, Flt4, Ca2, Entpd2, Nfix, Rd3l, Cachd1, Sulf1, Npy, Alx1, Il17rd,
Slc22a23, Fzd6, Tmem215, S1pr3, Sall1, Ak1, Hoxb5, Nefh, Sult4a1, Aldh1a2, Sardh, Lhx3, Tlcd4, Mpped1, Epcam, Epop, Pitx2, Pid1, Sowaha, Tgm2, Asb4, Ror2, Scn8a, Ripply3, Prdm8,
Trnp1, Inka2, Tbr1, Glis3, Ccng1, Ndrg2, Pou3f2, Abca1, Calb2, Lin28b, Ezr, Wnt5a, Ttyh2, Pura, Klf9, Hoxa7, Hpcal1, Rd3, Syk, Sfrp1, Hoxa9, Thy1, Il17ra, Rapgef5, Emilin1,
Parp12, Tal1, Rgs10, Bhlhe22, H2-K1, Gpr26, H2-D1, Prmt8, Chgb, Ajap1, Megf10, Pcp4, Cntnap2, Alx4, Socs2, Slc6a1, Tcf24, Cbln2, Crabp1, Grik3, Rap1gap, Hoxa5, Gfra1, Anxa6, Ripk4,
Hs3st3b1, Cdkn1c, Ccnd2, Hoxb7, Chga, Popdc1, Fhod3, Nfatc1, Homer2, Hoxb2, Nlk, Shox2, Hoxb13, Clu, Cyp1b1, Tmem132b, Eya1, Ppp3cc, Nptx2, Rbms1, Hopx, Lhx9, Cacna1g, Phlda3, Crym

Set: Ezh2 Timing Late Retina GSE65082 1
Study: GSE65082
